Organism: Homo sapiens
Source: Enrichr library RNAseq Automatic GEO Signatures Human
Set type: genes differentially expressed between conditions of a GEO RNA-seq study

Up-regulated or higher (250):
AACS ABAT AC005154.7 ACACA ACP5 ACSBG1 ACSS1 ACTR1B ADAT2 ADGRG1 AKAP19 ALAD ANKFY1 ANKRD23 ANKRD44 AP3M2 ARGLU1 ARLN ARSD ARSG ASB9 ASH2L ATG16L2 ATXN1 B4GALT5
BBS5 BCAN BEX4 BPHL C10orf90 C11orf24 C12orf76 CA14 CABIN1 CBR4 CCDC14 CCNL2 CD44 CD46 CD82 CDC42EP3 CDH1 CDK5RAP3 CELF2 CEP72 CETN2 CHST12 CORO2B CPQ CREBL2
CREBZF CRISPLD1 CRYL1 CSAD CTNNBIP1 CYP27A1 DBNDD1 DDX17 DDX5 DELE1 DHRS12 DIPK1C DISC1 DOK5 DPY19L3 DRC4 DUSP22 DYNLL2 EFHC1 EP400P1 EPM2A ETV1 EWSR1 FAM149A FARP2
FBXO9 FDFT1 FUT8 GARNL3 GMPR GOLGA8B GPAT4 GPM6B GPSM3 GTF2IRD2B H2AC11 H2AC6 HACD1 HDAC6 HEXA HEXD HGSNAT HIP1R HNMT HPS1 HSD17B7P2 IFFO1 IL17D IMPACT INSYN1
ITGA9 JAZF1 JRK KAZN KCNIP2 KCNJ13 KCTD15 KDM4A KIAA0319L KLHL3 KLHL41 L3MBTL1 LBH LDLRAD3 LEPROT LGI3 LIMD2 LINC02898 LNP1 LPAR2 LUC7L MAF MAGED2 MAL MAP3K1
MARCKSL1 MAT2A MATCAP1 MCM7 MED12 MLANA MLPH MMS19 MREG MS4A7 MSI2 MTERF2 MTURN MXI1 MYO10 MYO5A NEK8 NFATC4 NFYA NHLRC3 NIPAL2 NIPSNAP2 NIPSNAP3A NLK NPHP3
NRBP2 NSG1 OGT ORMDL1 OSBPL1A P2RX7 PABPC1L2A PAQR8 PCDHGB7 PCMTD2 PDE3B PGD PGRMC2 PHYHD1 PIGC PIK3R3 PIP4K2B PIR POLI PPFIBP1 PRKCE PRKY PRMT2 PYROXD2 QPRT
RABIF RAP2A REC8 RGS12 RHOBTB1 RIPOR2 RNASE10 RP11-927P21.5 RPS12 SARS2 SAT1 SCMH1 SECISBP2 SELENBP1 SERPINF1 SESN3 SETD4 SFSWAP SGSM2 SH3BGRL SLC13A3 SLC18B1 SLC6A9 SNAI2 SNHG32
SNN SNRNP70 SOX12 SOX4 SRGN SRSF6 SS18 SSH1 ST3GAL6 ST6GALNAC2 STAT5A STK32A STX7 SUGP2 TEAD2 TGIF2 THEM4 TIA1 TMEM120A TMEM18 TMEM230 TMEM254 TMEM98 TMT1A TP53INP1
TPCN2 TRIB2 TRIM2 TSPAN3 TTLL1 TTYH2 UBL3 ULK2 URAHP VANGL2 VPS26B VXN WDFY1 WSB1 XRCC1 ZBED1 ZNF106 ZNF280B ZNF449 ZNF587 ZNF704 ZNF713 ZNF76 ZNF8 ZSWIM7

Down-regulated or lower (250):
METTL5, SRXN1, MANF, LETM1, PPME1, MYDGF, DUSP11, RNPEP, PPP6R1, PANX2, SAR1B, HAX1, TTF1, EIF3I, SRP54, RAB31, OPA1, SMG8, COPB1, POP4, FURIN, LATS2, SLITRK6, JMJD6, STX1A,
SRP68, DCUN1D5, GLRX3, TAF7, TNFSF9, LARP1, RAE1, NUP155, KCNJ14, PLPP5, SLC12A8, ABHD8, ZC3H15, CBL, PRPF18, ZSWIM6, ATP6V0E1, HMOX1, SELENOM, EMC4, DDRGK1, C8orf33, AHCTF1, RANBP2, TNPO3,
SNRPA1, NOL7, ABCF2, SUPT6H, FKBP4, SLC7A4, TBL3, DPP9, YDJC, PSMD3, MIEF1, PSMD6, PDIA4, HYOU1, PSMD12, ATP6V0B, SYNGR2, NOL10, CTSD, RMC1, PRDX1, ETFDH, PHAX, ECE1, ZNF777,
STYXL1, SETD2, CCDC142, MED10, TBC1D2, UBC, PLEKHB2, WAPL, WDR55, UBQLN1, SUPT5H, NOP14, KLF10, ANXA7, YTHDF1, CLTC, SCAF1, ATP8B1, SART3, GBE1, USP7, DDX27, SMG5, CCDC69, ST6GALNAC4,
HECTD1, PDRG1, NUCB2, SF3B2, AFTPH, SEC61G, ARRB2, RCN3, FNDC3B, TGFBI, DNAJC2, SLC4A1AP, BEND7, ZNF622, RIPOR1, HSPE1, DDX10, SLC25A19, SEC11C, SLC39A14, ADAM15, RHOD, RARS1, METAP2, PSMC1,
ARCN1, LMTK2, POLR2B, TMED9, KLF5, CUL1, SEC24D, TMEM70, GEMIN5, UTP20, PAWR, GSR, SEL1L3, PDIA3, POLR2C, TTC1, SPEN, SLC3A2, CCDC6, HSPA5, DEDD2, BAG3, GCLM, SLC16A3, TDP2,
POLG, SLC35G2, IMPDH1, PSMD2, SLC29A1, DNAJC3, HSPA1A, NCKAP1, HERPUD1, CBX6, MFN2, DFFA, CLPX, CLUH, LARS2, HSP90B1, MRPL9, GPR176, NFKBIB, PRPF8, GORASP2, MGAT4B, KDELR3, PLA2G15, RPAP1,
BAP1, SLC35F2, SEMA4F, ESYT3, ERP44, CYFIP2, NCLN, CMTM8, STEAP3, MAPK8IP1, ATG3, SBF1, SLC41A2, SCARF2, GTF2A2, ORC3, STIP1, PDXK, RALGPS1, ABHD4, SMPD1, ZNF845, HPSE, UFD1, CCDC59,
CDR2, EPB41L1, PIP5K1A, DNTTIP2, ECE2, DNAJB4, DHX29, YKT6, ITSN2, HDDC3, P4HA2, RNF216, SLC33A1, RP11-443P15.2, ANGPTL4, BCAS2, DHX37, DNAJC6, KPNA6, CWC27, TOMM34, CIDECP1, SNAPC1, DNAJB11, TMEM208,
AP3D1, TXN, SON, SLC35E4, SPTY2D1, YTHDC1, PPP1R9B, NCEH1, SPR, SSBP1, ASCC3, NDUFAF1, TTC4, PPP4R3A, CUL3, ARFGEF3, DHX38, SDE2, GOLPH3, LLGL2, DNAJC5, SLC45A3, CWC22, PLS1, ZC3H18

Gene list: Parallel Assays Mx2 Mx2 Overexpress GSE129237 1
Study: GSE129237
